Organism: Homo sapiens
Source: Enrichr library HDSigDB Human 2021
Set type: gene signatures collected for Huntington's disease research
Resource: https://www.hdinhd.org/

Genes (78):
HSP90AB1 ADD3 SRP68 EEF1A1P5 ADCY9 CYCS BRSK1 ACTG1 GNAT2 ACTB GNAS SLC4A4 HSP90AA1 GNAO1 RPL23A TRA2A PGK2 VIM HSP90AA4P ALB CTNNA2 HSP90AB3P CACNG8 ACTC1 AP2S1
DIP2A EIF5A MPP2 TUBA1A ATP6V1B2 CAMSAP3 GABBR2 TUBB2A TUBB1 DES NID2 TPI1 FAM120A PKLR EIF5A2 EEF2 SYN2 MTCH1 GLUL CROCC TUBB4B TUBAL3 SRGAP2 DIP2C ATP1A2
PDAP1 TUBB MTA2 PHLDB1 TUBB3 SPEG HNRNPA2B1 CLIP2 EIF5AL1 GFAP OTUD7A TUBA1B CENPV LARP1 RPL17 ZMYND8 WDR7 CS SYN1 YWHAZ PGK1 SUPT16H EEF1A1 PRRC2A TUBA1C
GOT2 RPL5 SLC25A4

Set: Insoluble Proteins Enriched In Striatum Of 12 Wk R6/2 Mice Vs WT PMID29166617
Study: PMID:29166617
